Gene set: CD1E
Species: Homo sapiens
Database: Harmonizome dataset LINCS L1000 CMAP CRISPR Knockout Consensus Signatures
Description: CD1e molecule. This gene encodes a member of the CD1 family of transmembrane glycoproteins, which are structurally related to the major histocompatibility complex (MHC) proteins and form heterodimers with beta-2-microglobulin. The CD1 proteins mediate the presentation of primarily lipid and glycolipid antigens of self or microbial origin to T cells. The human genome contains five CD1 family genes organized in a cluster on chromosome 1. The CD1 family members are thought to differ in their cellular localization and specificity for particular lipid ligands. The protein encoded by this gene localizes within Golgi compartments, endosomes, and lysosomes, and is cleaved into a stable soluble form. The soluble form is required for the intracellular processing of some glycolipids into a form that can be presented by other CD1 family members. Many alternatively spliced transcript variants encoding different isoforms have been described. Additional transcript variants have been found; however, their biological validity has not been determined. [provided by RefSeq, Jun 2010] (NCBI Entrez Gene Database, 913)
Link: https://ncbi.nlm.nih.gov/gene/913
Set type: gene perturbation
Association: gene-gene associations by differential expression of gene A following perturbation of gene B
Measurement: gene expression by L1000 assay

Increased expression (249):
XPO7, CXCL12, SPRED2, CA2, SDC1, SPARC, CDC20, S100A7, SLC5A6, AKAP8, ADIRF, DEFB1, LOXL1, ID4, SLC39A14, TIMP3, DNAJA3, GATM, SLC16A1, COL6A1, PRDX2, F12, PCK1, THY1, EIF1AY,
THBS2, IVNS1ABP, RCAN1, ALDH5A1, PLS3, DPYSL3, RPS4Y1, CDCA4, RAPGEF2, PER2, BEX1, PDLIM2, ANXA6, MARCKS, ADD3, PI3, SLC4A1, GGH, CHST15, FSTL1, TFDP1, ARG1, CRELD2, MTHFD1, GREM1,
PER3, CD200, SYNE3, MBOAT2, PXDN, CLIC5, TMEM176B, PLPBP, PCOLCE, IFI27, SFRP1, VCAM1, ALCAM, PDE4B, AQP1, ADCY3, ALDOC, TUBB2A, TNFRSF10B, ACAT2, SELENOP, DCTN4, STOM, CPOX, HYAL1,
MT1E, GRAMD2B, NID1, MT1G, MME, SPRR1B, DUSP7, EIF2S3, DIPK1A, DDAH2, FSCN1, SPINK5, OGDHL, IMPDH2, PALLD, GAS1, CCN2, PLG, PLAT, CARMIL1, CYP4A11, NHS, TUBB2B, GLUD2, FBN1,
TNS1, PXMP2, PAH, SLC25A37, CDH1, ASCL1, ADH1C, RBBP4, CXCL14, CRABP1, MAB21L2, EXOC5, BAMBI, ITM2C, GLT8D2, PBK, IDH2, ACOT7, CEACAM5, CDYL, DLAT, BBOX1, FGFR1, DNASE1L3, DAXX,
BCL11A, SRSF1, ACAT1, S100A14, ASH2L, KLF7, KRT5, TFAP2C, CSRP2, LRRC15, TFR2, NOLC1, COL11A1, CMAHP, COL10A1, HSD11B2, SPRR1A, KRT6B, GARRE1, ESD, ISLR, PLAUR, NT5E, SYT1, UPB1,
AFM, NTRK2, ARHGEF10, NAB1, SERPINB9, SERPINB4, MT1F, DCXR, CLDND1, PLAU, TXLNA, KLK10, TYRP1, KLF9, PDZD2, NEBL, CPT1A, CD248, CEMIP, COL8A2, BEX3, EPB42, WDR43, RECK, COL3A1,
CAD, AHSP, BTG3, RIDA, PRKD3, MST1, PRRX1, RAPGEF5, TJP2, TRIM29, CYP27B1, ASAP1, COL6A2, KLK8, PTPRZ1, RNF11, XRCC5, ITIH3, ACADM, ZFP36L2, PHLDA1, ERLIN2, SUGCT, TRIM14, NEK7,
CD93, LY75, CAST, UAP1, ZFHX4, AZIN1, PPIP5K2, HSPD1, PJA2, ANGPTL2, COLEC11, SEMA4C, MT1H, SLAMF7, NUP153, ECHDC3, GRB7, CRABP2, TAF9B, LOXL2, FABP1, KCNJ2, CX3CL1, PRR5, PTGES,
B3GNT2, MYH10, DACT1, CEACAM7, TAL1, KNG1, XK, PCCA, SLC25A15, PTPRN2, IFRD2, DPYS, PLAGL1, GART, VWA8, CFHR2, IFITM2, ALDH7A1, PNMA8A, PRC1, MSMO1, EGR3, CDK5R1, CCN5

Decreased expression (249):
TIMM22 APOD RRAGA AGR2 AKR1C3 AKR1C2 CLEC2B SSBP2 ALDH1A1 TPSAB1 AKR1C1 MAOA XIC NIBAN1 CYP1B1 DES AKR1B10 PMP22 AKR1B1 TGFB1 MGP PCP4 NRCAM HS2ST1 MMP7
S100A11 PLK1 IGFBP1 EPHX1 TGFBI SLC7A11 TPD52L1 EFHD2 CHAC1 MBOAT7 VSIG4 ITM2A H2BC12 DEPTOR TSPO COL4A5 TENT5A YBX3 PLAAT3 IPO13 TCIM TLK2 ALOX5 ACTC1 MLPH
G6PD GSTM3 CST3 PIR TNNT1 PLOD2 AMIGO2 NOTCH2NLA MB TACSTD2 CKM SPOCK1 CPB1 KYNU FTH1 GNA11 PAEP TNNC1 GALC KANK1 WTAP NTS MYH11 SLN NUDT9
TIMP4 TTN REG1A CD163 ABCC3 RNASE1 GGT1 TNFSF10 ACTA1 KRT19 RNF128 TIMP1 PLA2G2A OAZ3 MYL2 RABEP2 SQSTM1 MRPL9 CLCN4 HDAC9 FZD2 PGC MYOT LCN2 PERP
ARMCX6 PLAAT4 NPC2 CXCL8 TM4SF20 OSR2 RNF19B TM4SF1 LGALS1 H2AC8 GLRX2 MAP7 GALNT7 ASNS NOTCH2 ATP1A2 CIDEC VAMP8 IKBKE INPP4B KLHL41 CST2 MAN2A1 SLC38A1 DNAJB2
TLN1 IGF2BP3 PLIN2 SNRNP70 CLTA GGTLC1 IFRD1 CCDC88A ZNF580 SLPI PNKP NQO1 SLC35D1 SCAMP4 COLGALT2 STK39 CITED2 HOPX HPGDS HOMER3 COMT MYBPC2 CST4 KIF5B NBPF10
DGKZ AMDHD2 CFD WASL BTG1 LPAR2 AKAP7 HK2 PLPP2 CERS4 SMR3B NUPR1 MAPK9 GOLGA8A HIP1R HAUS3 NDRG1 HDC RHOBTB3 CD9 RERE DDIT3 LSR HSPB8 PRAME
H1-2 CADM1 ITGA3 ME1 CNTN1 USP3 TDO2 OPN3 CYTL1 JUNB PRKACB TMED3 CUX1 DKFZP586I1420 MYBPC1 HLA-DMB KLK2 TFPI2 GLA CDH18 PTP4A3 DCLK1 DLGAP4 PTPRM SOAT1
NAV3 FBXO11 KCTD13 PEG10 IL1R1 SCAF4 TMEM132A CPA3 OSBPL10 DMTF1 ZNF226 EGR1 GRB2 IRAG2 NECAB3 H2BC5 PARP8 PPP1R15A DMPK ALOX5AP HSPA1A MED13 NR0B1 LHFPL2 CLCN7
SLC3A2 NDP ABLIM3 ATP8A1 PRUNE2 TNNC2 PAX5 AP1G2 STXBP6 SLC22A3 ZNF432 PXN ERMP1 DIRAS2 ARMCX3 GABRA1 IDH1 PRB4 TFF3 RAB5IF STAB1 RAMP1 SPINK1 ITGAE
